Organism: Homo sapiens
Source: Enrichr library LINCS L1000 Chem Pert
Set type: genes differentially expressed after treatment with a drug or compound
Resource: https://clue.io/

Up-regulated or higher (41):
ANKRD12 ERLIN1 ADCY2 ABCC6 SH3BP5 CGGBP1 ALDOB CLN3 PTMA ABCC8 CRTC3 ESR1 CRY2 BNC2 ERGIC3 SMC1A ABCB6 ACSBG1 MSH6 GABRP PTK2B METTL4 AMZ2 AGRN DTL
AGO2 EML3 GMPPA CDHR1 POLD4 EP300 CAPRIN1 CEP97 CHRNG AMT ABCA1 ADA MBNL2 H3C11 CD81 DDX18

Down-regulated or lower (26):
AMDHD2, ANK2, AURKA, CALM1, CAPN9, CHML, COCH, ENTREP3, EPS8L2, FUBP1, GJB3, GRIK1, HOXB8, HTR3A, ITCH, KRT31, MAPKAPK2, MTCL1, NOS3, NPY, NRIP3, NTRK2, NUS1P3, PPP2R5B, RECK,
TP53BP1

Gene set: CPC008 HT29 6H-ncgc00182364-01-10.0
